Organism: Homo sapiens
Source: Harmonizome dataset NIBR DRUG-seq U2OS MoA Box Gene Expression Profiles
Set type: drug perturbation
Association: gene-drug perturbation associations by differential expression of gene following drug perturbation
Measurement: gene expression by RNA-seq

Increased expression (14):
- MT2A (metallothionein 2A)
- TGM2 (transglutaminase 2)
- HMGA1 (high mobility group AT-hook 1)
- SHC1 (SHC adaptor protein 1)
- RNF145 (ring finger protein 145)
- LACC1 (laccase domain multifunctional purine nucleosidase 1)
- SCG5 (secretogranin V)
- MFSD2B (MFSD2 lysolipid transporter B, sphingolipid)
- FOSL1 (FOS like 1, AP-1 transcription factor subunit)
- NSMF (NMDA receptor synaptonuclear signaling and neuronal migration factor)
- PHC2 (polyhomeotic homolog 2)
- COL13A1 (collagen type XIII alpha 1 chain)
- DNMBP (dynamin binding protein)
- TIMP1 (TIMP metallopeptidase inhibitor 1)

Decreased expression (25):
- FDFT1 (farnesyl-diphosphate farnesyltransferase 1)
- SCD (stearoyl-CoA desaturase)
- ERG28 (ergosterol biosynthesis 28 homolog)
- ACTG1 (actin gamma 1)
- AP1M2 (adaptor related protein complex 1 subunit mu 2)
- CPA4 (carboxypeptidase A4)
- S100A10 (S100 calcium binding protein A10)
- FADS2 (fatty acid desaturase 2)
- TPM1 (tropomyosin 1)
- NPPB (natriuretic peptide B)
- CLPTM1L (CLPTM1 like)
- DHCR7 (7-dehydrocholesterol reductase)
- EDN2 (endothelin 2)
- KRT17 (keratin 17)
- PDLIM1 (PDZ and LIM domain 1)
- KRT80 (keratin 80)
- RHOB (ras homolog family member B)
- HSPB1 (heat shock protein family B (small) member 1)
- KRT75 (keratin 75)
- WNT11 (Wnt family member 11)
- MAB21L4 (mab-21 like 4)
- SH3D19 (SH3 domain containing 19)
- CNN1 (calponin 1)
- IMMT (inner membrane mitochondrial protein)
- BABAM2 (BRISC and BRCA1 A complex member 2)

Set: BF-63-NG22_10uM
Dose=10uM, Tankyrase 2 (TNKS2) Inhibitors;Tankyrase 1 (TNKS1) Inhibitors targeting TNKS, TNKS2 (Novartis, 2726824)
Link: https://pubchem.ncbi.nlm.nih.gov/compound/2726824
